Gene list: CPC006 HT29 6H-a112550.cdx-11.1
Species: Homo sapiens
Database: Enrichr library LINCS L1000 Chem Pert
Set type: genes differentially expressed after treatment with a drug or compound
Resource: https://clue.io/

Up-regulated or higher (33):
- ACTN2 (actinin alpha 2)
- ADH5 (alcohol dehydrogenase 5 (class III), chi polypeptide)
- BATF (basic leucine zipper ATF-like transcription factor)
- BRCA1 (BRCA1 DNA repair associated)
- C5 (complement C5)
- CCDC144A (coiled-coil domain containing 144A)
- CCL25 (C-C motif chemokine ligand 25)
- CHST5 (carbohydrate sulfotransferase 5)
- CNTN1 (contactin 1)
- CRTAP (cartilage associated protein)
- CYP2A7 (cytochrome P450 family 2 subfamily A member 7)
- DSG2 (desmoglein 2)
- ENSA (endosulfine alpha)
- EPAS1 (endothelial PAS domain protein 1)
- EPN2 (epsin 2)
- FRS3 (fibroblast growth factor receptor substrate 3)
- FSCN1 (fascin actin-bundling protein 1)
- GADD45A (growth arrest and DNA damage inducible alpha)
- GID8 (GID complex subunit 8 homolog)
- GNB1L (G protein subunit beta 1 like)
- HCRTR2 (hypocretin receptor 2)
- JUN (Jun proto-oncogene, AP-1 transcription factor subunit)
- MAPKAPK5-AS1 (MAPKAPK5 antisense RNA 1)
- NAXD (NAD(P)HX dehydratase)
- NOTCH1 (notch receptor 1)
- OSER1 (oxidative stress responsive serine rich 1)
- PLS1 (plastin 1)
- PRKAG2 (protein kinase AMP-activated non-catalytic subunit gamma 2)
- RFX1 (regulatory factor X1)
- RPA2 (replication protein A2)
- SGF29 (SAGA complex associated factor 29)
- TRIM13 (tripartite motif containing 13)
- UTP25 (UTP25 small subunit processome component)

Down-regulated or lower (3):
- SASH3 (SAM and SH3 domain containing 3)
- TES (testin LIM domain protein)
- CHRNA5 (cholinergic receptor nicotinic alpha 5 subunit)
